Cyclosporin A-350 mg/kg in Corn Oil-Rat-Kidney-3d
Rattus norvegicus, Enrichr library DrugMatrix

Set type: genes differentially expressed in rat or human cells and tissues after a compound
Resource: https://ntp.niehs.nih.gov/drugmatrix/

Up-regulated or higher (333):
Loxl1, B3galnt1, Hspa8, Psme1, Kcna2, Lamtor2, Klk1b3, Cox7a2l, Rpl32, Rheb, Tgm2, Akr7a3, Hnrnpk, Gk, Ldha, Sae1, Areg, Chmp5, Tmub1, Bud31, Cstb, Nme2, Ccl2, Sf3b2, Mrps33,
Gstp1, Vsir, Pck2, Calm2, Lsp1, Arrb2, Rps11, Unc93b1, Yipf5, Eci3, Nlgn2, Ifngr1, Uxt, Akr1b1, Cnn3, Vps25, Tmem176a, Ptpn6, Psma2, Bola1, Uso1, Rps6, Hikeshi, Cp, Ctla2a,
St3gal6, Pfdn5, Cope, Mtch2, Rab17, Rpsa, Ddi2, Tram1, C1qa, Mrpl15, Rps19, Naxe, Eif2s1, Tspan3, Selenow, Tnip1, Pxmp4, Timm10, Cyb5a, Hprt1, Rarres2, Atp5mc2, Npc2, Cib1, Rpl35a,
Acyp1, Etnk1, Taldo1, Usp2, Ppp1r18, Rps10, Nme3, Rps15, Pex5, Rps20, LOC494529, Tmem14c, Decr1, Gpnmb, Tmed2, Ssr2, Naxd, Csrp1, Washc3, Irf7, Tsc22d4, RGD1561181, Itpa, Ggh, Rps8,
Rps5, Pck1, Psmb10, C1qc, Slc39a13, Aif1, Fermt3, Eef1b2, Cdh1, Irf2bpl, Araf, Flna, Gpx3, Spcs3, Pfdn1, Derl1, Tyrobp, Stat3, Farsb, RGD1564906, Glod5, Btf3, Chd1l, Gtf2h5, S100a4,
Fxyd2, Ppp1r1b, Mtmr11, Zfand6, Psma1, Cpt1a, Rps17, Dis3l, Bdh2, Cebpd, Rbm3, Ms4a7, Serping1, Eif3g, Itgb2, Atp5po, Uqcrc2, Pccb, Rwdd4, Vps29, Rpl29, Polr2g, Clec4a3, Tagln, Spp1,
Ube2b, Dcn, Pkib, Gars1, Macrod1, Rpl10a, Ndufb8, Psma5, Yipf1, Hmgn1, Txndc15, Ccl6, Rpl12, Cd53, Ctss, Churc1, Nupr1, P4hb, Ctsh, Gpx8, Atraid, Rpl21, Rnf19a, Rack1, Vmp1,
Srsf5, Sec11a, Nop53, Pdlim4, Rapgef5, Rfc1, Acadl, G0s2, RT1-DMb, Atp6v1f, Mgp, Rin2, Cldn3, Tubb5, Arhgdib, Clcnka, Smim14, Atp6v1h, Hmgn3, Hopx, C18h18orf32, Usp18, Cops9, Gda, Adamtsl4,
Asns, Pyroxd2, Esam, Gstt3, Rnaset2, Vim, Ugdh, Gnpnat1, Selenof, C1qb, Cdc42, C1h11orf58, Sdf2l1, Timm13, Tln1, Rpl39, Ywhah, Rpl10, Txnip, Rbis, Cyp2e1, Fgl2, Herpud1, Atp1b1, Ctsl,
Bhlhe41, Erlin1, Ptpn18, Use1, Psma6, Psmb3, Hoga1, Fkbp11, Babam2, Laptm5, Grpel1, Polg2, Sub1, Mrpl17, Dnajb9, Tmem147, Pnrc2, Cd63, Adam15, Haao, Lcp1, Per1, Mrps35, Mgst1, Fam180a,
Prodh1, Chmp6, Sec11c, Ddx6, LOC100125365, Npm1, Gadd45a, Mrps23, Ltap1, Psme2, Fcgr3a, Capg, Rps3a, Vdac3, Psmb7, Tmem50a, Acaa2, Tmed9, Sec23b, Phb2, Trap1, Cisd1, Hnrnpa1, Cxcl9, Rpl6,
Selenoh, Oas1k, Abt1, Anxa1, Tmed10, Immt, Manf, Slc25a25, Ly86, Lgals3, Srsf11, Pttg1ip, Sulf2, Sars1, Creld2, Pole4, Tagln2, Ctsz, Ran, Rab29, Lgals3bp, Rab5if, Ttc1, Stk10, Tnfsf12,
Hck, Serp1, Eif2s2, Hspa5, Glyatl2, Psmc1, Dpys, Tmem252, Fkbp5, LOC120101643, Slc38a3, Snrpel1, Emc3, Casp4, Upb1, Cnppd1, Tbca, Slc45a3, Rbbp7, Ren, Mtarc2, Slc25a33, Cxcl10, Jtb, Slc66a2,
Dnajc3, Lyz2, Shisa5, Epcam, Guk1, Pbld1, Tns1, Rpl23

Down-regulated or lower (267):
Id3 Ndufa5 Cd74 Prpsap2 Degs1 Ctdsp1 Fahd1 Nrep Crym Bola3 Fmo3 Bckdhb Fibp Ndufa3 Bri3 LOC103690178 Nherf1 Mrpl16 Ak3 Nlrp6 Pgcka1 Slc4a4 Cryz Anpep Banf1
Oplah Atp6v1c1 Slc22a2 Slc6a8 Slc22a18 Pecr Sod1 Gsta2 Pklr Ptgds Hexa Cela1 Psmd4 Me1 Rexo2 Slc3a1 Slc27a2 Acadvl Akr1a1 Dnaaf9 Msrb1 Fbxw5 Rhcg Sdc2 Agxt2
Smco4 Aadat Ciapin1 Hmga2 Inmt Slc6a18 Atp6v1a Clpx Hao2 Jkamp Sdhd Crat Cltrn Dao Slc39a8 Bach1 Dpp7 Zfp36l1 Col6a3 Ahcy Zfp469 Mdh2 Txn1 Bkgd Ldhb
Ndufv2 Atp6v0e2 Slc16a1 Manba Lactb2 Pcbp1 Cisd3 Dusp7 Cfl1 Ces1c Psph Sptbn1 Pitpnb Galnt11 Sert1 Hbs1l Smpd1 Cndp1 Acadm Klc4 Gclc Grhpr Selenop Stmn1 Uqcrh
Igsf11 Ndufb10 Kank1 Espn Slc22a1 Slc22a5 Slc19a1 Mbd3 Lypla1 Fads1 Aifm1 Slc25a3 Cox5a Htra1 Ehd1 Sypl1 Hnmt Bnip3l Bex3 Sat2 Proc Dlat Tollip Slc22a12 LOC685548
Alas2 Slc25a30 Atp5mf Sdhb Aspa Abhd14b Hspe1 Enpep G6pc1 Slc2a5 Sephs2 Dus1l Wbp2 Pth2r Acss2 Igfbp5 Kgd4 Fbln5 Furin Scoc Ndfip1 Mpp1 Uap1l1 Lrp2 Acta2
Tff3 Ppp1cc Nedd4 Retsat Rbm8a Atp5f1d Tceal9 Crtap Rbp1 Rnf10 Sesn1 Cycs Mrps5 Dio1 Id2 LOC302085 Acy1 Ccdc126 Kmt2b Ldhd Nptxr Ddc Pllp Nnt Slc7a12
Khk Ptcd3 Prmt2ip RT1-Da Adamts1 Popdc2 Rfk Fos Sfrp2 Hand1 Gc Tpt1 Ndrg1 Eif4g2 Prph Cxxc5 Sparc Abhd17c Clp1 Apoo Sostdc1 Cx3cl1 C13h1orf115 Atp5mc3 Prdx1
Tgoln2 Cxcl12 Lrpap1 Pdcd6ip Ankrd10 Plekhb2 Hsbp1 Gatm Egf Fahd2a Slc7a7 Pdk2 Apoe Calb1 Rbpms2 Kiaa1191 Spp2 Lamp1 Prlr Apcs Gsta3 Chpt1 Calm3 Src Vdac2
Iah1 Calml4 Slpi Fth1 Slc17a5 Trim35 Tubb4b Atp5f1c Glul Lsm10 Anp32a Smad5 Pnrc1 Dpp4 Arl2bp Plbd2 Pabir1 LOC690109 Ranbp1 Micos10 Pkig Defb1 Glmp Dhrs3 Kctd6
Igfbp3 Gdi2 Pdzk1ip1 Atp5f1a Mpc1 Rybp Mcrip2 Coa5 Kifc1 Ncbp1 Fbp1 Slco1a1 Glb1 Cmpk1 Atrnl1 Pah RGD1565889
